Organism: Homo sapiens
Source: Enrichr library LINCS L1000 Chem Pert
Set type: genes differentially expressed after treatment with a drug or compound
Resource: https://clue.io/

Up-regulated or higher (6):
- FERMT2 (FERM domain containing kindlin 2)
- ADRA1A (adrenoceptor alpha 1A)
- IL16 (interleukin 16)
- ATP2B1 (ATPase plasma membrane Ca2+ transporting 1)
- B3GALT1 (beta-1,3-galactosyltransferase 1)
- ANAPC5 (anaphase promoting complex subunit 5)

Down-regulated or lower (9):
PHGDH, CD33, SERPINA6, ALDH7A1, BABAM2, HSPH1, FN1, HADHA, GATA3

Set: CPC003 PC3 24H-chloroguanide hydrochloride-10.0
